Set: flunixin-4735
Species: Homo sapiens
Database: Harmonizome dataset CMAP Signatures of Differentially Expressed Genes for Small Molecules
Set type: small molecule perturbation
Association: gene-small molecule associations by differential expression of gene following small molecule perturbation
Measurement: gene expression by microarray

Increased expression (99):
- ADAM22 (ADAM metallopeptidase domain 22)
- AFDN (afadin, adherens junction formation factor)
- ALS2CL (ALS2 C-terminal like)
- APOC1 (apolipoprotein C1)
- APOE (apolipoprotein E)
- ARAP1 (ArfGAP with RhoGAP domain, ankyrin repeat and PH domain 1)
- ARHGAP24 (Rho GTPase activating protein 24)
- ATP2B4 (ATPase plasma membrane Ca2+ transporting 4)
- BCL2L10 (BCL2 like 10)
- BICDL1 (BICD family like cargo adaptor 1)
- BRF1 (BRF1 general transcription factor IIIB subunit)
- C3orf18 (chromosome 3 open reading frame 18)
- CCDC28B (coiled-coil domain containing 28B)
- CCR5 (C-C motif chemokine receptor 5)
- CEP295 (centrosomal protein 295)
- CFAP410 (cilia and flagella associated protein 410)
- CLMN (calmin)
- CTNNA1 (catenin alpha 1)
- CTNS (cystinosin, lysosomal cystine transporter)
- CYTH4 (cytohesin 4)
- DNMT3A (DNA methyltransferase 3 alpha)
- EPHB4 (EPH receptor B4)
- FAIM2 (Fas apoptotic inhibitory molecule 2)
- FBXL7 (F-box and leucine rich repeat protein 7)
- FBXO2 (F-box protein 2)
- FGD1 (FYVE, RhoGEF and PH domain containing 1)
- FGF13 (fibroblast growth factor 13)
- FGFR1 (fibroblast growth factor receptor 1)
- FRMD4B (FERM domain containing 4B)
- GABRB2 (gamma-aminobutyric acid type A receptor subunit beta2)
- GNAT2 (G protein subunit alpha transducin 2)
- GPM6B (glycoprotein M6B)
- GPR153 (G protein-coupled receptor 153)
- GREB1L (GREB1 like retinoic acid receptor coactivator)
- GRPR (gastrin releasing peptide receptor)
- GSK3A (glycogen synthase kinase 3 alpha)
- GYPB (glycophorin B (MNS blood group))
- HFE (homeostatic iron regulator)
- HIC2 (HIC ZBTB transcriptional repressor 2)
- HLA-DQB1 (major histocompatibility complex, class II, DQ beta 1)
- HS3ST3A1 (heparan sulfate-glucosamine 3-sulfotransferase 3A1)
- HSF1 (heat shock transcription factor 1)
- HYAL3 (hyaluronidase 3)
- ICOSLG (inducible T cell costimulator ligand)
- ITPR2 (inositol 1,4,5-trisphosphate receptor type 2)
- KCNG1 (potassium voltage-gated channel modifier subfamily G member 1)
- KIAA1654
- KRAS (KRas proto-oncogene, GTPase)
- KRT9 (keratin 9)
- MAPK7 (mitogen-activated protein kinase 7)
- MED31 (mediator complex subunit 31)
- MLLT10 (MLLT10 histone lysine methyltransferase DOT1L cofactor)
- MMP25 (matrix metallopeptidase 25)
- MORN1 (MORN repeat containing 1)
- MYB (MYB proto-oncogene, transcription factor)
- MYCL (MYCL proto-oncogene, bHLH transcription factor)
- NAALAD2 (N-acetylated alpha-linked acidic dipeptidase 2)
- NECTIN1 (nectin cell adhesion molecule 1)
- NF1 (neurofibromin 1)
- NIPSNAP3B (nipsnap homolog 3B)
- NR4A1 (nuclear receptor subfamily 4 group A member 1)
- NRF1 (nuclear respiratory factor 1)
- ODAD2 (outer dynein arm docking complex subunit 2)
- OTOR (otoraplin)
- PAX5 (paired box 5)
- PIK3IP1 (phosphoinositide-3-kinase interacting protein 1)
- POU5F1B (POU class 5 homeobox 1B)
- PRELID3A (PRELI domain containing 3A)
- PTGDS (prostaglandin D2 synthase)
- PTPN1 (protein tyrosine phosphatase non-receptor type 1)
- PTPRCAP (protein tyrosine phosphatase receptor type C associated protein)
- RAB3GAP2 (RAB3 GTPase activating non-catalytic protein subunit 2)
- RABGAP1 (RAB GTPase activating protein 1)
- RB1 (RB transcriptional corepressor 1)
- RBFOX1 (RNA binding fox-1 homolog 1)
- RHEB (Ras homolog, mTORC1 binding)
- RIMS3 (regulating synaptic membrane exocytosis 3)
- RNF125 (ring finger protein 125)
- SDS (serine dehydratase)
- SH3TC1 (SH3 domain and tetratricopeptide repeats 1)
- SHFL (shiftless antiviral inhibitor of ribosomal frameshifting)
- SLC6A6 (solute carrier family 6 member 6)
- SMARCA1 (SNF2 related chromatin remodeling ATPase 1)
- SPEG (striated muscle enriched protein kinase)
- SUGP1 (SURP and G-patch domain containing 1)
- TBC1D2 (TBC1 domain family member 2)
- TBC1D22B (TBC1 domain family member 22B)
- TBXA2R (thromboxane A2 receptor)
- TCP10L3 (t-complex 10 like 3 (pseudogene))
- TDRD12 (tudor domain containing 12)
- THAP3 (THAP domain containing 3)
- TNFRSF13B (TNF receptor superfamily member 13B)
- TPMT (thiopurine S-methyltransferase)
- TRDMT1 (tRNA aspartic acid methyltransferase 1)
- TSC22D4 (TSC22 domain family member 4)
- WSB1 (WD repeat and SOCS box containing 1)
- YIPF6 (Yip1 domain family member 6)
- ZFPL1 (zinc finger protein like 1)
- ZNF287 (zinc finger protein 287)

Decreased expression (98):
HIRA, OVOL1, UNC93B1, MSI1, ZNF696, PCOTH, TNFSF9, MSANTD2, F3, SEC14L2, DNAJB2, PGR, SERPINI1, FOXN2, PCDHB13, NNAT, MTCP1, ZNF480, DUSP2, STMN3, CEL, PLA2G3, HMOX1, ELSPBP1, H2AC14,
USP27X, NEAT1, PLAT, POLL, UBQLN4, PCDHB3, CLEC7A, POM121, CABYR, KCNMB3, LARP6, WDR33, SLC12A6, PIP5K1A, CCDC68, GALK1, ZNF205, STON1, TUBA3C, EXD3, SCGB2A2, ACTL8, TCTA, TNKS2, TARP,
H4C4, DNM3, ALG12, IFI6, COL9A2, A4GALT, ABCC2, RNF39, NHERF2, TUT1, CCRL2, AGMAT, KCNK15, RAB33B, SPINK5, TRMT9B, KCTD20, FKBP10, LAX1, SNAPC2, SLIT2, GADD45G, STX5, OAS3, CAPG,
BAX, CACNA1H, TPST2, ZNF862, PDIA3, SELL, RPL23AP32, TSGA10, STAG3L4, GSTCD, MICAL1, MMP15, CYP26A1, QPCTL, KPNA5, TBX3, NT5E, PCDHA5, THAP7, ENTPD5, NEUROD4, H2AC15, MAP3K2
